CRCGN014_HEPG2_24H:O10
Homo sapiens, Harmonizome dataset Carcinogenome Chemical Perturbation Carcinogenicity Signatures

tributyl phosphate 39.6 um perturbation at 24 h in HEPG2 (Carcinogenome)

Set type: small molecule perturbation
Association: gene-small molecule perturbation associations by differential expression of gene following small molecule perturbation
Measurement: gene expression by L1000 assay

Increased expression (21):
E2F2, STK10, CBR3, PAF1, CYCS, MAPKAPK5, RELB, PEX11A, ABHD6, UBQLN2, PPARG, IKZF1, EPN2, NOTCH1, MTERF3, TIAM1, PCDHB11, SATB1, XYLT1, TRIM9, ETS1

Decreased expression (23):
- ZNF586 (zinc finger protein 586)
- TSPAN4 (tetraspanin 4)
- MRPS2 (mitochondrial ribosomal protein S2)
- TLR4 (toll like receptor 4)
- RPS4Y1 (ribosomal protein S4 Y-linked 1)
- CCNB2 (cyclin B2)
- DHRS7 (dehydrogenase/reductase 7)
- THAP11 (THAP domain containing 11)
- COG2 (component of oligomeric golgi complex 2)
- ST6GALNAC2 (ST6 N-acetylgalactosaminide alpha-2,6-sialyltransferase 2)
- CNDP2 (carnosine dipeptidase 2)
- LOC124907782 (dual specificity protein phosphatase 22)
- HSPB1 (heat shock protein family B (small) member 1)
- GTF3C4 (general transcription factor IIIC subunit 4)
- FASTKD5 (FASTK mitochondrial RNA regulator 5)
- ADI1 (acireductone dioxygenase 1)
- GNAS (GNAS complex locus)
- MAPK13 (mitogen-activated protein kinase 13)
- PPP1R26 (protein phosphatase 1 regulatory subunit 26)
- ICAM3 (intercellular adhesion molecule 3)
- ACP2 (acid phosphatase 2, lysosomal)
- PFDN1 (prefoldin subunit 1)
- NVL (nuclear VCP like)
